BRD-K72414522_AZD-5438_LNCAP_24_h_1.11_um
Homo sapiens, Harmonizome dataset LINCS L1000 CMAP Signatures of Differentially Expressed Genes for Small Molecules

Set type: small molecule perturbation
Association: gene-small molecule associations by differential expression of gene following small molecule perturbation
Measurement: gene expression by L1000 assay

Increased expression (52):
- 1060P11.3
- ALOX5 (arachidonate 5-lipoxygenase)
- B4GALT5 (beta-1,4-galactosyltransferase 5)
- BHLHE41 (basic helix-loop-helix family member e41)
- BPIFA1 (BPI fold containing family A member 1)
- CAPN6 (calpain 6)
- CCL2 (C-C motif chemokine ligand 2)
- CCND2 (cyclin D2)
- CDH3 (cadherin 3)
- CFB (complement factor B)
- CHST1 (carbohydrate sulfotransferase 1)
- CLU (clusterin)
- CYP1B1 (cytochrome P450 family 1 subfamily B member 1)
- DLK1 (delta like non-canonical Notch ligand 1)
- F3 (coagulation factor III, tissue factor)
- GOLGA8B (golgin A8 family member B)
- GPRC5B (G protein-coupled receptor class C group 5 member B)
- H2BC21 (H2B clustered histone 21)
- HLA-DQA1 (major histocompatibility complex, class II, DQ alpha 1)
- HLA-DQB1 (major histocompatibility complex, class II, DQ beta 1)
- IER5 (immediate early response 5)
- IGFBP3 (insulin like growth factor binding protein 3)
- IGFBP7 (insulin like growth factor binding protein 7)
- ITM2A (integral membrane protein 2A)
- LCN2 (lipocalin 2)
- LTF (lactotransferrin)
- LYN (LYN proto-oncogene, Src family tyrosine kinase)
- NPC1 (NPC intracellular cholesterol transporter 1)
- PDXK (pyridoxal kinase)
- PDZK1IP1 (PDZK1 interacting protein 1)
- PEG3 (paternally expressed 3)
- PNMA8A (PNMA family member 8A)
- PRNP (prion protein (Kanno blood group))
- PTHLH (parathyroid hormone like hormone)
- PTN (pleiotrophin)
- PTPRE (protein tyrosine phosphatase receptor type E)
- PXDN (peroxidasin)
- RARRES1 (retinoic acid receptor responder 1)
- RASSF2 (Ras association domain family member 2)
- SERPINA1 (serpin family A member 1)
- SERPINA3 (serpin family A member 3)
- SLC16A1 (solute carrier family 16 member 1)
- SLC5A6 (solute carrier family 5 member 6)
- SOD2 (superoxide dismutase 2)
- SYBU (syntabulin)
- TFF1 (trefoil factor 1)
- TMEM176A (transmembrane protein 176A)
- TMEM176B (transmembrane protein 176B)
- TNFRSF21 (TNF receptor superfamily member 21)
- TRIB2 (tribbles pseudokinase 2)
- WT1 (WT1 transcription factor)
- ZNF264 (zinc finger protein 264)

Decreased expression (74):
PLK1, STMN1, KIF20A, LMNB1, GLO1, TMSB15A, DLX5, SOX4, HOXB2, PBK, HBB, TTK, SNAP25, HAS2, PTTG1, LTBP1, CEACAM6, RNASEH2A, H2AX, MELK, WNT5A, CARHSP1, CCNA2, DNAJA3, PRC1,
OIP5, ASF1B, FOXD1, LUM, CCNB1, EMP2, MCM5, NDC80, CCN1, SDC1, TPX2, CNPY3, FBLN1, TOP2A, HMGB2, PLCB4, NUSAP1, FOXM1, ADI1, TMPO, SORD, CDK1, CDC20, CENPU, CEP55,
RPL38, ATAD2, ETV1, KIF4A, SLC38A2, CDCA3, TRMT5, NEK2, DEK, RPS11, PCLAF, DLGAP5, BEX1, SFN, BIRC5, EGFR, UBE2C, KCNJ15, DEPDC1, PLAC8, DDX3Y, SMC4, CDKN3, DLC1
